# AZD7762

Organism: Homo sapiens
Source: Enrichr library Proteomics Drug Atlas 2023
Set type: proteins whose abundance changes after treatment with a compound
Resource: https://www.nature.com/articles/s41587-022-01539-0

Up-regulated or higher (148):
- SEMA3C (semaphorin 3C)
- ATP5PD (ATP synthase peripheral stalk subunit d)
- F5 (coagulation factor V)
- IRGQ (immunity related GTPase Q)
- MDM2 (MDM2 proto-oncogene)
- PDCD5 (programmed cell death 5)
- TPP1 (tripeptidyl peptidase 1)
- MRPL49 (mitochondrial ribosomal protein L49)
- CD2BP2 (CD2 cytoplasmic tail binding protein 2)
- ATXN3 (ataxin 3)
- PIP (prolactin induced protein)
- FGFBP1 (fibroblast growth factor binding protein 1)
- MED8 (mediator complex subunit 8)
- SHFL (shiftless antiviral inhibitor of ribosomal frameshifting)
- FOXO1 (forkhead box O1)
- ACSF2 (acyl-CoA synthetase family member 2)
- OPTN (optineurin)
- COX6B1 (cytochrome c oxidase subunit 6B1)
- NAA38 (N-alpha-acetyltransferase 38, NatC auxiliary subunit)
- CCS (copper chaperone for superoxide dismutase)
- TANK (TRAF family member associated NFKB activator)
- SNPH (syntaphilin)
- UROS (uroporphyrinogen III synthase)
- ZNF503 (zinc finger protein 503)
- SOD2 (superoxide dismutase 2)
- PCMTD2 (protein-L-isoaspartate (D-aspartate) O-methyltransferase domain containing 2)
- PPP1R2B (PPP1R2 family member B)
- TYMP (thymidine phosphorylase)
- PPP1R2 (protein phosphatase 1 regulatory inhibitor subunit 2)
- TP53 (tumor protein p53)
- SF3B4 (splicing factor 3b subunit 4)
- GTSF1 (gametocyte specific factor 1)
- TAGLN2 (transgelin 2)
- CDC26 (cell division cycle 26)
- ADI1 (acireductone dioxygenase 1)
- NR4A2 (nuclear receptor subfamily 4 group A member 2)
- CDA (cytidine deaminase)
- CSTF2T (cleavage stimulation factor subunit 2 tau variant)
- LGALS3 (galectin 3)
- F13A1 (coagulation factor XIII A chain)
- COQ8A (coenzyme Q8A)
- GALNS (galactosamine (N-acetyl)-6-sulfatase)
- NDUFV2 (NADH:ubiquinone oxidoreductase core subunit V2)
- DDAH2 (DDAH family member 2, ADMA-independent)
- STAM (signal transducing adaptor molecule)
- LZIC (leucine zipper and CTNNBIP1 domain containing)
- BLOC1S3 (biogenesis of lysosomal organelles complex 1 subunit 3)
- ANXA2 (annexin A2)
- CSTF2 (cleavage stimulation factor subunit 2)
- RINL (Ras and Rab interactor like)
- OASL (2'-5'-oligoadenylate synthetase like)
- PLA2G6 (phospholipase A2 group VI)
- AAMDC (adipogenesis associated Mth938 domain containing)
- YAP1 (Yes1 associated transcriptional regulator)
- FTH1 (ferritin heavy chain 1)
- PPP1R14B (protein phosphatase 1 regulatory inhibitor subunit 14B)
- UBE2N (ubiquitin conjugating enzyme E2 N)
- MKNK2 (MAPK interacting serine/threonine kinase 2)
- S100A6 (S100 calcium binding protein A6)
- PDRG1 (p53 and DNA damage regulated 1)
- PHLDA3 (pleckstrin homology like domain family A member 3)
- CLTB (clathrin light chain B)
- RRM2B (ribonucleotide reductase regulatory TP53 inducible subunit M2B)
- IKBKG (inhibitor of nuclear factor kappa B kinase regulatory subunit gamma)
- ACY1 (aminoacylase 1)
- UBAP1 (ubiquitin associated protein 1)
- MSRB2 (methionine sulfoxide reductase B2)
- B2M (beta-2-microglobulin)
- IGBP1 (immunoglobulin binding protein 1)
- NCS1 (neuronal calcium sensor 1)
- ATOX1 (antioxidant 1 copper chaperone)
- TMOD3 (tropomodulin 3)
- ADAMTS7 (ADAM metallopeptidase with thrombospondin type 1 motif 7)
- RBL2 (RB transcriptional corepressor like 2)
- RCN1 (reticulocalbin 1)
- MT1X (metallothionein 1X)
- RNASET2 (ribonuclease T2)
- HSPB1 (heat shock protein family B (small) member 1)
- STMN1 (stathmin 1)
- UBE2NL (ubiquitin conjugating enzyme E2 N like (gene/pseudogene))
- PHPT1 (phosphohistidine phosphatase 1)
- TIMM13 (translocase of inner mitochondrial membrane 13)
- MRPL50 (mitochondrial ribosomal protein L50)
- UQCRB (ubiquinol-cytochrome c reductase binding protein)
- NDUFS8 (NADH:ubiquinone oxidoreductase core subunit S8)
- HPCAL4 (hippocalcin like 4)
- ZMAT3 (zinc finger matrin-type 3)
- PDCD6 (programmed cell death 6)
- GDF15 (growth differentiation factor 15)
- PAFAH1B3 (platelet activating factor acetylhydrolase 1b catalytic subunit 3)
- RTRAF (RNA transcription, translation and transport factor)
- PER2 (period circadian regulator 2)
- VSNL1 (visinin like 1)
- TSSC4 (tumor suppressing subtransferable candidate 4)
- COXFA4 (cytochrome c oxidase associated subunit FA4)
- PEX14 (peroxisomal biogenesis factor 14)
- S100A4 (S100 calcium binding protein A4)
- STMN2 (stathmin 2)
- PFDN6 (prefoldin subunit 6)
- H6PD (hexose-6-phosphate dehydrogenase/glucose 1-dehydrogenase)
- PSME1 (proteasome activator subunit 1)
- FKBPL (FKBP prolyl isomerase like)
- CCND1 (cyclin D1)
- TIMCC (TIM double twin CX3C motif chaperone)
- EPS15L1 (epidermal growth factor receptor pathway substrate 15 like 1)
- PTMS (parathymosin)
- CDKN1B (cyclin dependent kinase inhibitor 1B)
- TTC1 (tetratricopeptide repeat domain 1)
- PAFAH1B2 (platelet activating factor acetylhydrolase 1b catalytic subunit 2)
- FTL (ferritin light chain)
- GPX1 (glutathione peroxidase 1)
- BCAM (basal cell adhesion molecule (Lutheran blood group))
- FAS (Fas cell surface death receptor)
- H2AZ1 (H2A.Z variant histone 1)
- SYTL1 (synaptotagmin like 1)
- MCRIP1 (MAPK regulated corepressor interacting protein 1)
- MRPL12 (mitochondrial ribosomal protein L12)
- HEXB (hexosaminidase subunit beta)
- IFT43 (intraflagellar transport 43)
- PNPO (pyridoxamine 5'-phosphate oxidase)
- PPP3R1 (protein phosphatase 3 regulatory subunit B, alpha)
- TP53I3 (tumor protein p53 inducible protein 3)
- COA6 (cytochrome c oxidase assembly factor 6)
- AKT1S1 (AKT1 substrate 1)
- SOD1 (superoxide dismutase 1)
- PSAP (prosaposin)
- CYP1A1 (cytochrome P450 family 1 subfamily A member 1)
- HSPG2 (heparan sulfate proteoglycan 2)
- CDKN1A (cyclin dependent kinase inhibitor 1A)
- PDLIM3 (PDZ and LIM domain 3)
- PPT1 (palmitoyl-protein thioesterase 1)
- FN1 (fibronectin 1)
- GRN (granulin precursor)
- DDB2 (damage specific DNA binding protein 2)
- CNPY2 (canopy FGF signaling regulator 2)
- NR3C1 (nuclear receptor subfamily 3 group C member 1)
- FDXR (ferredoxin reductase)
- JPT1 (Jupiter microtubule associated homolog 1)
- PDCD4 (programmed cell death 4)
- RNF126 (ring finger protein 126)
- FUCA1 (alpha-L-fucosidase 1)
- NDUFS6 (NADH:ubiquinone oxidoreductase subunit S6)
- HPCAL1 (hippocalcin like 1)
- UBXN7 (UBX domain protein 7)
- UBQLN4 (ubiquilin 4)
- SLC16A6 (solute carrier family 16 member 6)
- UBQLN2 (ubiquilin 2)
- DEPTOR (DEP domain containing MTOR interacting protein)

Down-regulated or lower (149):
ALG3, AMD1, ANLN, ARHGAP11A, ARHGAP19, ASPM, ATAD2, AURKA, AURKB, B4GALT5, BAHD1, BARD1, BCAR1, BCAR3, BLM, BRCA1, BUB1, BUB1B, CASP8AP2, CCN3, CCNA2, CCNB1, CCNB2, CCNE2, CDC20,
CDC25B, CDC6, CDC7, CDCA2, CDCA3, CDCA5, CDCA8, CDKN3, CDT1, CENPE, CENPF, CENPM, CEP55, CHEK1, CKAP2, CKAP2L, CLSPN, CPA4, CPAP, DEPDC1B, DES, DIAPH3, DLGAP5, DNA2, DONSON,
DTL, ECT2, EGR1, ESCO2, EXO1, F2RL1, F3, FAM111B, FBXO5, FICD, FOSL1, FOXM1, GAS2L3, GEM, GMNN, GTSE1, HAUS7, HELLS, HMMR, INCENP, KIF11, KIF18A, KIF18B, KIF20B, KIF22,
KIF2C, KIFC1, KNL1, KNSTRN, KPNA2, LDLR, LRR1, MCM10, MCM8, MCM9, MCPH1, MELK, MIS18BP1, MLPH, MTFR2, MYBL2, NAGS, NDC80, NET1, NRP1, NUSAP1, ORC6, PBK, PCLAF, PHLDA2,
PIMREG, PLK1, PRC1, PRELID3B, PRR11, PSRC1, PTTG1, RAD51, RAD51AP1, RAD54B, RGS3, RRM2, SACK1D, SASS6, SCLT1, SEMA7A, SGO1, SGO2, SH3RF1, SHCBP1, SKA2, SKP2, SLBP, SLCO4A1, SMTN,
SPAG5, SPRY4, STIL, SUV39H1, SYTL3, TK1, TMEM106C, TMEM200A, TNFRSF12A, TOP2A, TPX2, TRIB1, TROAP, TSPAN3, TTK, TYRO3, UBE2S, UBE2T, USP37, WDR76, ZFP36L1, ZNF367, ZNF431, ZNF584
